TSPAN6
Homo sapiens, CM4AI KOLF21J CRISPRi Gene Perturbation Atlas, Harmonizome

Up-regulated genes (241):
STK11 NPIPB8 HMX3 ANGPT4 ATG9B PHB1 LOC124903233 CDH10 PROX2 BNC1 CREG2 ZBTB16 RGCC HBA1 TTC9B SEMA3G MYMK GRXCR1 WDR12 VIM FAM229A BTNL9 TBX1 NT5DC4 FAM43B
ZNF709 ARSF ADGRF5 FCGR2A RPL15 HEPN1 NTRK2 ETNPPL TGM6 CACNA1S DRD3 SAG SCIMP ZNF648 LOC124902694 CBX8 CHRM4 ADGRG4 CMTM2 SPAM1 SIX1 TAS2R46 PRTN3 PLGLB2 CXADR
OIT3 GOLGA6C BTC ABCA10 MYOZ2 CCDC71L ADPRH LOC124900192 DRC5 SLC38A3 CNTNAP4 RNASE1 TMEM171 CIROZ FXYD3 HORMAD1 LOC107986837 ANXA1 ATP6V1E1 CLEC4G DPEP2 HIPK4 CIB2 ACP1 PREX2
HLX NAT16 SOX21 MRPL12 ZNF575 SMIM31 CDC42EP5 WNT4 NPIPB9 LOXL4 MEIKIN SLC22A10 LY6G6D PTPN20 GAL3ST2 KLF1 NWD1 ADRB2 GFY TENT5C C1QTNF1 PIRT PLA2G2C GMFG VEGFA
SLC12A3 SPACA4 HSPA1L CASP6 TEKTIP1 NFIX GPR78 FABP12 HIC1 ELAVL4 KLRF1 COX8C NEK5 UNC93A LYPD5 SLC10A1 SLC26A4 GDPD3 NPNT ELF5 LYZL2 TMEM191B ANP32B PCDHA8 DRP2
CHRNA6 LTB4R2 LOC124904542 AHSG NOTCH1 CD70 BHLHA15 CD1A PRICKLE4 WDR97 DCPH1 SLCO1C1 SPMIP3 ZPBP FUS OR2A12 NHLRC4 IL16 CFAP206 MRPL1 TMEM176A CIBAR2 VSX2 CHRFAM7A TRIM55
IFITM5 GJB1 FOXD1 RGPD1 GUCY2D WDR64 OCSTAMP MAP3K6 FBP1 RASA4B ANKRD22 PKD2L1 DEMA1 SLC25A45 MPL OTP PCDHA6 C2CD4A KIF5B DOCK3 SPINT3 OCM IL11 ZNF787 GSTT2B
BCAS1 GNG8 GRM6 IRX3 VCX3B IL12RB1 PRDM7 CPT1B MB PODNL1 COL11A2 C12orf76 CFHR4 DUSP9 SLC22A11 CPLANE1 MOV10L1 MFSD12 NEDD1 SPRR2F LPA CSAG3 SIX2 DUSP29 RHOJ
KCNH4 VCX3A PI15 POMC RAPSN SIM2 TAP1 CFAP45 TRPC7 ADAM29 AKR1C2 ANGPTL8 CTXND1 ZAR1L WIPF1 PTPRB KLHDC7B WDR93 DIRAS2 S100G LRRC56 CDH18 ZNF436 AJM1 KLHL33
PABPC1L2B BATF EYA4 SLC22A8 PCDHGA2 ASPG DDX24 ABCC9 GIPR AKR7L ARHGEF38 GALNT15 ACKR2 EBLN1 BAHCC1 CCNB3
